Organism: Homo sapiens
Source: Enrichr library LINCS L1000 Chem Pert Consensus Sigs
Set type: genes differentially expressed after treatment with a drug or compound
Resource: https://maayanlab.cloud/sigcom-lincs/#/Download

Up-regulated or higher (234):
DUSP6, SETD5, TRIB2, CDKN1B, CAPN6, CAPN2, NES, PDZRN3, GRB10, TTC31, PBX1, HEY2, SERPINA1, SYNM, CDH19, SMARCA2, PCK2, MET, IKBKE, FBXL12, LGR5, HMGCS2, FMOD, MAMLD1, MBNL2,
PHLDA1, P4HB, ARHGEF2, ASXL2, RNF167, SLC7A1, RGS4, ATF6, SLC38A1, SOX10, CHD9, RPA2, COL1A2, TMEM268, ME2, GATM, NUPR1, HUWE1, ALDH1A2, DEFA5, HERPUD1, MCM3, ANKS1A, NETO2, MACF1,
TNIK, STC2, GALNT12, SUPV3L1, RRM2, IGFBP2, HMGB2, FNDC3B, PLS3, NRN1, ADGRG6, TARBP1, PLPP3, ITGA6, PON2, DNAJA3, GPM6B, MAP2K6, SEL1L3, CEP55, COG5, CXCL12, TYMS, CHRM3, SERPINB4,
PNISR, PPIB, SLC26A2, SCRG1, CENPU, PDE8B, SLC25A37, KANK1, EDN3, RAD23B, NR2F2, SLC7A5, VLDLR, MTHFD2, HAUS4, ALCAM, ABLIM1, ASPM, TRAF4, KIF14, NTRK2, PSIP1, DDIT4, CYP1B1, R3HDM2,
CDK5RAP3, S100A7, CCNB1, CDH2, AMT, MCTP2, LMO4, GALNT1, ELP1, MGP, SLC38A10, STX1A, EDEM1, TNC, EIF4EBP1, CANX, DEFA6, COL3A1, TPBG, SOBP, PTPRD, LIPG, KCNN4, SALL1, PRKAR1A,
CDC25B, TDP1, USP11, GPM6A, ELF5, RPS6KA5, MARF1, DEPP1, COL9A3, NUCKS1, FABP7, GLDC, REV3L, KDM5D, MTIF2, SERPINE2, FOXC1, APEX1, SLC11A2, XBP1, FKBP11, FAM3C, TUBB, MELK, SMC2,
ERLIN2, PAPSS1, XYLT1, LDB2, SHMT2, DRC9, MYRIP, LPP, ZNF451, HSP90B1, NDRG2, TFPI, CUL4B, ACP6, CRYBG1, AMDHD2, FAM174B, MED24, MOCOS, RAN, POU2AF1, TRIB3, ZBTB20, RASA1, CLIC4,
PROM1, GPR37, TCN1, SORBS2, UGT2B28, SATB2, PRKCH, BLNK, PHGDH, ANO1, GRIA2, GNAI1, PARN, ATXN1, GABRP, TOX, KIF20A, SLC1A4, ASNS, TPX2, PSAT1, ZWINT, CDK19, SPATS2L, ANP32E,
SLC5A6, SASH1, SHCBP1, SPP1, EIF1AY, PRC1, XPOT, CREB3L2, SCD5, LRBA, CDH3, CENPF, WEE1, TOP2A, FGF13, CBS, SLC2A10, PADI2, RBM34, AKAP7, BDH2, TRMT11, POSTN, CDK2, KHK,
TIMELESS, ALDH6A1, GREB1, IGFBP5, EFHD1, RFC5, LMO2, COL5A2, NPR3

Down-regulated or lower (242):
AAMDC, ABCC4, ACKR3, ACOT9, ADRB2, AKAP8, ANXA4, ASAH1, ATG101, ATP6V0D1, ATP6V1D, BAG3, BCAM, BCL2A1, BIK, BIRC3, BMP2, BMP4, BSG, BST2, BUD31, C3, CCL19, CCL20, CD52,
CD9, CDKN1A, CEBPD, CFB, CFD, CGA, CHGB, CKM, CLEC2B, CLIC5, CLU, CNPY3, COL16A1, CPB1, CRIP1, CRISP3, CRISPLD2, CRK, CRYAB, CSRP2, CSRP3, CST1, CTSZ, CXCL10, CXCL11,
CXCL14, CXCL9, DCN, DDX39A, DEGS1, DHCR24, DKK3, DNAJA1, DNAJB1, DNTTIP2, EEF1A2, EHD1, ELOC, ELOVL4, ETF1, F2RL1, FASTKD5, FBXO28, FILIP1L, FLRT3, FOXO1, FSTL3, FTH1, G0S2, G3BP1,
GBP1, GCH1, GCNT3, GMPR, GNG11, GPNMB, GPRC5A, GPX3, GRB7, GRWD1, GSTM3, GTF2B, HMGCS1, HMOX1, HSPA1A, HSPA8, HSPB8, HSPH1, IDI1, IKZF1, IL1R1, IL32, IL7R, INSIG1, IRS2,
ISG15, ITGAE, JMJD6, JUNB, KIAA0232, KRT14, KRT8, LAPTM4B, LBH, LDHA, LPAR6, LRRC15, LST1, LTB, LYPD1, MAFB, MAFF, MARCKSL1, ME1, MED21, MEIS2, MLF1, MMP10, MOAP1, MSMB,
MXRA5, MYBPC1, MYH1, MYH2, MYL2, NAT1, NDRG1, NEFH, NELL2, NKX3-1, NLRP2, NNMT, NPL, NSDHL, NSG1, NVL, NXF1, NXN, ODC1, OPTN, OSER1, OSR2, P3H2, PAK1IP1, PDLIM3,
PDPN, PDZD2, PEA15, PLEKHF2, POLR1D, POLR2L, POMP, PPP1CB, PPP1R15A, PRKCI, PRSS21, PTGDS, PTP4A2, PUDP, PUF60, PVALB, RAB9A, RAE1, RARRES2, RASSF2, RBP1, RELB, RGS16, RGS2, RIT1,
RLF, RRAD, RRS1, RTN2, S100A4, SAP18, SC5D, SCGB2A1, SCNN1A, SDCBP, SDS, SELENOW, SEMA3B, SERPINF1, SFRP4, SGK1, SIK1, SLC30A1, SLC44A4, SLCO3A1, SLPI, SMARCD3, SNAP25, SOD2, SPON2,
SQLE, SS18L2, SSBP2, TAGLN, TAP1, TBC1D9, TFPI2, TGFB1, THAP12, THBS1, TIGAR, TIMM13, TIMP1, TIMP3, TIPARP, TM4SF1, TMBIM1, TMEM11, TMEM70, TMPRSS3, TNFAIP2, TNNC1, TNNT1, TOB1, TRAPPC3,
TRAPPC4, TRIM16, TSPAN4, TUBA4A, TUBB2A, TUFT1, TXNDC9, UGCG, UTP11, WASF1, WT1, YPEL5, YTHDF3, ZFP36, ZNF331, ZNF394, ZNF432

Gene list: Valdecoxib
